Organism: Homo sapiens
Source: Harmonizome dataset NIBR DRUG-seq U2OS MoA Box Gene Expression Profiles
Set type: drug perturbation
Association: gene-drug perturbation associations by differential expression of gene following drug perturbation
Measurement: gene expression by RNA-seq

Increased expression (5):
APRT, TCF25, RNF39, RPL23, GUK1

Decreased expression (1):
TRO

Set: CA-75-HA22_0.1uM
Dose=0.1uM, Sns-032, CDK9 Inhibitors;CDK2/Cyclin E Inhibitors;CDK7 Inhibitors targeting CCNE1, CDK2, CDK7, CDK9, CCNA1, CCNE2 (Novartis, 3025986)
Link: https://pubchem.ncbi.nlm.nih.gov/compound/3025986
